Set: CRCGN014_HEPG2_24H:N09
Species: Homo sapiens
Database: Harmonizome dataset Carcinogenome Chemical Perturbation Carcinogenicity Signatures
Description: 2,2',5,5'-tetrachlorobenzidine 40.0 um perturbation at 24 h in HEPG2 (Carcinogenome)
Set type: small molecule perturbation
Association: gene-small molecule perturbation associations by differential expression of gene following small molecule perturbation
Measurement: gene expression by L1000 assay

Increased expression (1000):
BPHL TENT4A CIAO3 NFKBIE FOS P4HTM GFOD1 DFFA FUT1 GHR IFNAR1 DYRK3 PTGS2 CAPN1 BZW2 HEBP1 PPP1R13B CPSF4 EGR1 MLLT11 NOTCH1 IL1B CCNA1 PLA2G4A CHAC1
H2BC12 UBE2L6 FAIM HSPA1A TERT H2BC21 HSPB1 TRAPPC6A DNMT3A RRS1 SH3BP5 ARL4C TRIM13 MAMLD1 SLC27A3 MSRA SOX2 UBQLN2 PIK3CA SOCS2 CASP2 CXCL2 BUB1B PTK2B SMNDC1
SQOR PMAIP1 NPDC1 FOSL1 FICD MMP2 TIMM22 SNX7 LCN2 CXCR4 FZD1 PRKCQ CYB561 TCEA2 BAD BIRC2 CAB39L PRKX GPC1 SMIM40 RAB11FIP2 RIPK1 NR1H2 GADD45B HTRA1
TESK1 ALAS1 HSPA1B IER5 EPN3 PARP6 NFKBIA TIMP2 FBXL12 FRS2 TSC22D3 KIFBP CD9 HMOX1 TFAP2A CERT1 PRR15L HSPA6 ANO10 ZNF362 DNAJB1 BTK EDN1 NECAP1 MOCS1
BAMBI TIPARP NACAD CTSD BRSK2 RFNG JUN ATP6V1B1 CAMSAP2 CDK5R1 PLP2 LIN37 MMP1 ARHGEF2 DUSP11 CFLAR PTPRK DGKB FGF18 RTL8A LPAR3 IPO13 ZBTB3 APOBR DPH2
ZFP36 STK10 PLA2G2F CIRSR RAB21 MAPKAPK5 CHST4 BAG3 ANXA1 NVL IFT22 CAMK1D RUSC2 EXO5 TBCC CYSLTR1 ADGRG1 FRMPD1 FGFR2 RND3 TES ZBTB7C NCS1 AP3B2 CCL2
CBR1 ZBTB39 GNAI1 MYBL1 ZNF557 LPAR2 ZNF34 FOXO3 OSER1 ST3GAL5 RHEX KIAA1614 TP53BP2 MOK KDM5A RTN2 DDIT4 CASP10 AIFM2 GADD45A PRKAG2 PRMT8 THSD4 MMP13 CNOT4
ZNF235 MTCH1 C5AR2 SPATA7 KIF26B DUSP4 C2CD2 KLHL1 FETUB HERPUD1 CA7 FGF5 PTK2 DBF4B SCGB2A1 CEBPD EML3 MUC1 ST8SIA3 TNFAIP8L2-SCNM1 ARHGAP22 EXT1 ATP11B MAD2L1BP IMPG2
MBTD1 MEAK7 PTCD2 CDC42EP3 PELI1 SLC6A9 NGRN PCDHGA11 ARMCX5-GPRASP2 MOB3B GPR63 PTMS FCHO1 SMG1 ICAM5 BDKRB1 DENND1B JHY TAS2R3 GAS6 FZD7 MAGIX RAC2 PTPN14 GPRC5D
GPR50 AICDA NUP58 RAI14 HAO2 GJB5 ARID5B GPR176 POU6F2 FAABTP ARC GRB7 H2BC17 TRHR NHLH2 SPSB1 GNAT2 SLC25A28 MACO1 MMP10 NEUROG2 CRYBA4 SPSB3 CCDC92 FEZF2
ALOXE3 KIAA0408 OMP PPM1E LRIT1 PRKG2 ESR2 CTNND1 ADRA1B HABP2 ZFR2 BTG1 IGFBP3 KCNK3 IL37 RFTN1 FAM246A NTRK1 TBC1D17 CDK3 TNFSF18 GPR87 DNAJB5 LYN KLK15
TEF CPM CLDN14 USP3 SLCO3A1 KITLG BEST2 EFNA2 PARP11 GPR27 ZNF549 YPEL5 SCN8A CABP2 POU4F3 PPP1R15A MMAB MSLN MTFR1 DSTYK GPATCH2L BICD1 JCAD DNAJB9 TIMM50
TAS2R4 DOK7 KCND1 SPINT1 NHLH1 NDST3 GABRA4 TULP3 IKBKE GHSR NTF3 NEUROG3 GBA3 G6PC2 FRMPD4 HCRTR1 H2BC3 SYP MBD1 ETV3 LRRK1 PLEKHH3 OPRK1 TBX5 PRRG4
CSNK1E FEM1C AIPL1 H1-2 P2RY4 CACNB3 STIMATE EHD2 LINC02854 GBX2 STX4 SNAI1 TRIM46 PCDHA2 SERPINB2 RPL39L FOXJ2 INA TUFT1 PFKFB3 ZBTB43 MYNN H2BC6 TBXA2R SNX13
PPRC1 AANAT RBPJL CNTN5 CALM3 CUEDC1 ZNF155 H2BC15 EPN2 HYI PHAF1 KCNAB1 PTPN21 MYLIP GNRH1 GHRH CHRFAM7A NR5A1 GABRR1 ACTL6B PLEKHA1 ELMO3 RPS6KA6 OR2C1 SEMA3D
EPHA3 BTBD7 SLFN12 AMH WNT6 VEZT ZNF500 PTPRN UBE2Q1 GUCA2B SCN3A DGKA ACVRL1 H2BC5 NMBR CLEC5A NKX6-1 LBX1 OR10H3 GJA9 CCDC144A LOC128125814 PTPRF PLEKHG6 GRIN2A
CAMSAP1 ZBTB48 PODXL HOXA2 FGF8 GFPT1 GJD3 CALHM2 TACR3 USH2A CACNA1F ZNF124 ST7L SPRYD7 RIPK4 RBFOX2 COQ8B RXFP3 ATXN3 KCNH6 EMC10 VCPIP1 TMEM158 GNAT1 VGLL1
LTB USP53 SYNDIG1 SREK1IP1 WRNIP1 SLC9A3 UGT1A8 HOXB8 CRYGA MEST ABCC5 MAPK7 RNF115 SAMD4B DCAF13 SIGLEC6 IKBKB MYCL CRB1 PDE6H PID1 EGR4 VSX1 CYP26A1 CAVIN1
DNAJC17 CYCS NRG1 BACE1 ZNF675 TAF1C RASAL1 WNT7B VAV3 UNC13A AKAP5 WNT1 DYNC1LI2 CRELD2 TBC1D22B FOXD3 JPH3 HPSE WDR91 CNPY3 ATF3 FZD8 LGALS12 CLCA4 ADGRE5
DOT1L POLM HCN4 CLK3 BHMT SEMA7A DLX5 FOXC2 KCNAB3 ZNF471 RELB TAS2R10 PRKCI RGCC COLEC10 SCAI CAV1 NME8 TEX14 SOWAHC IMPG1 EPS8L1 SERPINB8 LARP6 FZD10
RCBTB2 CDX4 FOXB1 KCNK12 TAPT1 CACNA1E ZNF142 PDE12 ZNF440 HTR3B ANKRD6 RGS16 IRAK4 SEC14L4 NPBWR2 ZNF221 MAGEC3 CAMTA2 CYTH2 IL9 IL36R CHRNB4 KMT2D GDAP2 TAF1B
NHERF2 UBE2H KIRREL1 ELF4 ZNF202 TRHDE PTPRS TAF5L EYA2 CACNA1C E4F1 SLC15A3 MID2 VENTX EDC3 HILPDA ARMCX4 COPZ2 MSX2 BCO1 PLXNA2 SLC17A4 GRIN2B CSRNP2 ZNF749
STK38 ROBO3 ANO2 ADAMTS20 RSL1D1 RIC3 TCEANC2 REL CORO2A ZNF225 RHBDF1 PRAMEF10 RGS10 PLGLB2 PRDM9 GCC1 RAG2 AVEN FOXE3 PSG5 HRK SFT2D2 SUSD4 BCL11A FABP6
RNF17 ZNF250 NHERF4 HSD17B1 A4GNT SLC8B1 NUAK2 IQGAP1 MEF2C CRX NR2E3 SMPDL3B CTBP2 CEBPG AVPR2 GPALPP1 EMSY ARPC2 PDE9A AGPAT4 ST8SIA2 MUC16 UCP1 AMOTL2 CBARP
GPR85 STMN3 SLC38A12 CLIC5 PRICKLE3 YIPF5 NPHP1 PRH1-TAS2R14 MZB1 EYA3 MCHR1 SSTR1 MYBPH MAPK12 SOX14 AMELY LHCGR CAPN11 SCRT1 PCDH7 NMUR1 INSRR PCDHA6 EPHA7 GCNT4
WNT7A BARX1 DRD1 MAFF CDPF1 MXI1 IFT54 BTC FBXL18 SLC19A3 LY6G6C FOXH1 TBC1D15 RAP1B DUSP8 ZNF132 NECAB2 FCN2 ARHGEF9 RASSF9 PRRG3 POU3F4 LMX1B HERC6 RFPL3
EMX2 B3GALT4 GPR173 PRKG1 KLF8 ITGA8 CDK5R2 ATP2B3 RPUSD2 CAMKV RAI2 MAP3K13 PAX4 STXBP5L MC3R FN3K TAS2R7 TRIM49B CCNT1 IFNA5 FSCN2 WDR45B WDR47 GEMIN8 RBBP5
MSI1 IRAG2 RRAD TREX2 EML1 AUTS2 KL ZNF394 RASA2 MRPS18C OR2B6 CHRND WNT16 ANKRD49 FGF16 SLC4A3 TEP1 NR2C2 CRYBA2 H4C7 RGS20 DTX3 PKD2L2 SLC30A4 OPN1MW3
MAPK11 GRIK1 PPP1R37 KIF5A ONECUT1 NKAIN1 RALYL CDCP1 ETV6 TULP1 NPRL2 SARM1 KIAA0513 SCN4A NOX3 ARHGEF4 PPP3R1 FSHR MAP4K2 SCN3B GJB4 PLEKHF1 AFF2 TAGLN3 KCNK5
PTPRZ1 CACNG3 TSPAN12 LOC124900193 STS GLRA3 CRYBB1 RNF25 IFNA8 TGFB3 PCLO SH3TC2 NOL3 ZNF780B ZBTB7A CALY ARHGAP8 TNFSF15 SHOX2 H2BC9 NEU3 PURG MAGI2 RGPD1 RASAL2
DNASE1L2 NABP1 OR2B2 EMP1 PDE6B ZNF589 GABRB2 HSF1 ARMCX1 DUSP7 SRI NR1I3 DCAF4 CYP11B1 MTNR1A FAM90A1 PELO PTTG2 DOCK5 PDE6C CLEC1B KCNA1 TRIB1 EMP2 RFX3
HTR1E GRIN2C H2AC7 AVIL SWAP70 CHRM2 HHLA2 MSR1 KANSL1L ADCYAP1 KDM6B SLC16A2 GPR75 LMAN1L ASCL2 KCNIP2 ASIC3 KLF13 ZC3H12A TLR3 CD200R1 TCEAL9 PXDN PTPN1 P2RX6
MED17 CYP4B1 CHN1 VN1R1 AP4E1 DOP1B KRTAP2-3 AHNAK KRT9 NMRK1 CDHR1 CDK7 LCOR ZNF669 UPK1A ABCA12 FANCE FMNL3 CRHBP SPON1 SCN11A NIT1 PCDHA9 CNTN2 ELOVL4
PTPRU ZNF345 DRD3 OCM2 CNTNAP3B CMKLR2 TREH CHRNG SPOCK3 TLX3 CRIP2 ACE PACC1 CEP41 HSD3B2 MLNR IL11 NGFR PRELP ZNF141 DLGAP1 FOXL1 HOXD12 RRH ZNF682
MC2R ZNF81 USP27X TAAR2 STYK1 ADRA1A AHNAK2 ARNT2 ZNF157 PPARD PGAP4 COA7 METTL2A GRIK4 MARK2 DYRK2 METAP2 GNG13 BAK1 SORCS3 SLC22A13 TULP2 MLLT1 BIRC3 MON1B
TNF GAN COL4A6 FBXO28 HOXA6 ATP2B4 TNP2 TRIM21 PACS1 FOXD1 HLA-DRA NDEL1 ERVMER34-1 PRAF2 DYNC2H1 ATP8B3 CYSLTR2 R3HCC1L OPN1SW TRIP11 CA4 CYP2C19 TRIM56 BCL2L10 ANXA8L1
N4BP3 SOX17 MAU2 SLC4A5 AXL CNOT3 SLC1A7 GMEB1 CDKL1 SUV39H2 ZG16 TSPYL2 PPIL6 GATC CPNE6 XPNPEP3 DOK5 USP7 FLCN FKBPL NKRF ABHD5 SSTR4 PEA15 PAFAH2
RRAS TMEM40 RCVRN RALA ZBTB16 TRIM36 ETS1 LHX3 NRXN3 ZKSCAN4 MS4A2 IPO9 CCDC57 NTN1 H3C7 CALCR ABCA1 OLFML2A PCSK2 PTPN4 MMP27 PPP1R14D PITPNM3 PIGA CDADC1
ZNF195 JAG2 LRCH1 CDHR5 LDAF1 TAS2R9 LRTM1 SERTAD3 NPIPA6 ADAMTS12 GTPBP10 MBD5 FAM131B SRY MED9 ZNF234 NRDE2 CNGA1 MMP25 NTNG2 SLC8A2 MGAM2 SCN2B KLF7 ASMT
TGM5 RAD21L1 KCNJ14 GOLT1B NAB2 FGF23 PPP1R13L PLEKHA2 H2BC4 HPCA SNCB TREM2 HOXA1 FOXD2 TTC22 OTUD7B CSNK1G1 IDO1 CLDN7 ZNF180 TMEM156 KLK10 TMEM35A BSN E2F2

Decreased expression (809):
B4GAT1, CD320, ETFB, TIMM9, LRPAP1, CRYZ, GALE, TCTN1, LBR, C2CD5, INTS3, STAMBP, SKIC2, IARS2, GAA, PLOD3, STUB1, PLEKHJ1, TSPAN4, TRAPPC3, LDHD, PROS1, NNT, PCNA, RPS4Y1,
PGM1, ANXA7, ADI1, ABCB6, G3BP1, BLMH, SLC5A6, PCCB, ARFIP2, RUVBL1, ZDHHC6, EPB41L2, POLR1A, HYOU1, AFG3L2, CCNA2, POLE2, GLOD4, SDHB, SUV39H1, PARP1, TLCD3A, ASCC3, CDC25B, RPIA,
TOP2A, LYRM1, HMGA2, SLC7A5, TWF2, STK25, PKIG, PIK3R4, PCBD1, AKR7A2, HDAC1, CRTAP, PUF60, NIPSNAP1, FKBP3, MRPS16, PSMG1, PIP4K2B, LOC112694756, PLK1, DSG2, USP6NL, DAG1, MARCKSL1, LPGAT1,
DECR1, LOC124907782, CDK4, HSD17B11, TMX1, HSD17B10, PXMP2, MRPL12, MELK, RPP38, CYTH1, DHX29, ICAM3, BIRC5, DDB2, UBE3C, TSEN2, ATP6V0B, STMN1, CHPT1, ENOPH1, LGMN, CNDP2, ACAA1, ANKRD17,
IQGAP2, CHMP4B, MLEC, ENDOG, SLC2A6, TXLNA, RBBP4, ELAVL1, TM9SF3, MYCBP, PSME1, TCERG1, POLR2I, OLA1, SNX6, DHRS2, CDC20, LAGE3, FDFT1, ASPSCR1, PPP2R3C, SLIRP, MAP3K4, ERH, EAPP,
SLC25A10, CDK1, KDM1A, CLTC, PYGL, SEC23A, TFB1M, PSME2, EML4, CSTF3, ZNF586, SNX17, ASF1B, RMDN1, UQCR10, MGST2, NUP43, UBE2C, KDELR2, TUFM, HMGCS1, VMP1, GCSH, MRPL19, TATDN2,
SACM1L, CDKN2A, ADAM10, HDAC2, DHRS11, PYCR1, TRPC4AP, CEBPA, NUP133, IBTK, ABCE1, ZDHHC24, PGAM4, DUSP9, PIP5K1B, NAE1, BLVRA, BDH1, RPS26, RPA3, GNPDA1, HEATR3, HACD3, CCT7, FPGS,
TIMM13, STAT1, DCK, ASAH1, ABCF3, ATOX1, PLOD1, U2SURP, MTCH2, LYPLA1, ZNF443, HNRNPA2B1, DTYMK, ODAM, MRPL23, TIMM17B, CETN3, PCM1, SPAG4, C5, NUP85, SLC37A4, TESC, SLC25A13, POLA1,
MNAT1, CDK6, ATP5IF1, NAT10, PPA2, AGMAT, PRCP, RELN, LYZ, PPIC, TRAPPC4, CHEK2, ADO, GRSF1, RPS27L, GPD1L, UGDH, IFRD2, GFUS, NEDD8, AAR2, XPO1, SUZ12, MEAF6, CCT4,
ITIH2, HPD, ALDH18A1, COLGALT1, NUDC, ACYP1, KIF2C, CPVL, PSMD10, AHSG, VKORC1, GTF2A2, PEBP1, TBC1D16, PPP1CA, HNRNPH2, UBP1, GTF2H5, LRRC20, NDUFA1, GLB1, IGFBP1, CALR, CDKN3, SIAH2,
JPT1, BLCAP, TIA1, ANAPC1, NISCH, PSMD3, SLC27A5, PIGK, TPM1, CAPRIN1, APOH, CASC3, DYNLRB1, NDUFC1, BST2, PAICS, COX6C, MPZL1, LASP1, PUM2, PAFAH1B3, ACOD1, TBC1D3G, SSUH2, TSPAN3,
ABHD3, HNRNPR, LSM4, VAPA, TGFBR2, P4HA2, CBX3, CTSC, CENPA, ETV4, FOXO4, TMEM135, HYAL2, FIS1, TTC28, CDC123, MAPK13, NFS1, APPL1, NIPSNAP2, CLCC1, TACC3, CTDSP1, DNAAF2, GDF15,
CCT3, NR0B2, SEH1L, TM9SF2, ALG6, PEPD, TASOR, PDIA5, MAN1A1, BAG2, SLC16A6, TSKU, LGALS3BP, COPZ1, SRSF9, ATP5MF, ENTPD6, APOA2, SPCS1, COG4, GMPPA, SUB1, GOLPH3, STXBP2, GET1,
DCPS, HS2ST1, TEX264, MYBL2, SEC61A1, GPX4, DLGAP5, SRP54, IFI30, TM2D1, UBB, CASP3, NAP1L4, MAT2A, PLS1, COPB1, ECT2, DAZAP1, SELENOF, RNPS1, NUP210, SNX10, RTRAF, PRNP, ATP7B,
TBC1D4, NDUFS5, QPRT, TBP, SKIC8, GMDS, DDB1, PRMT1, GOLGA8A, LSM7, CHERP, MCTS1, PMPCA, PTER, TFDP1, MAGED1, CMTR1, ANKRD10, RPS27A, DCTD, CCP110, URM1, S100A9, NDUFA3, COL9A3,
HMGN1, ZNF556, MTA1, TMEM147, CNIH1, SLC2A8, SLC30A9, HMMR, BTBD1, HNRNPM, HOOK2, SCAND1, MRPS7, YIF1A, GLT8D1, OTUD3, ISOC1, SSR1, GPC3, RBM14-RBM4, FAM216A, CKAP5, TMEM106C, PGRMC1, ALDH1A1,
ATRAID, MACROD1, PFAS, UQCRC1, FGL1, CHKA, SEPTIN9, NCBP2, LOC100533997, IFT81, NCK2, LSM5, AKAP8, NEK9, MRPL3, SERPIND1, CSE1L, DHRS7, ERAL1, ATP5ME, TSPAN6, MAGEA12, SNRPG, KIF15, MTG1,
BNIP3, LSM6, UGT2B28, SNRPF, COQ2, TTC38, RPS15A, TRAPPC12, SLC39A4, AGBL5, SUCLG2, SEPHS1, CEP43, RPL36AL, IFT25, COMMD3-BMI1, RPS27, MBNL3, QDPR, MYDGF, SCARB1, TSPAN14, PRMT3, SCAMP4, NDRG3,
SLC19A2, MUL1, C1GALT1, ITGB1BP1, ECHS1, CAAP1, OXSM, FUCA1, USP22, PTOV1, HMG20B, TMEM33, CCL18, GNAS, WDR1, TOP2B, SEC24C, CAB39, RXYLT1, PMF1-BGLAP, GALNT2, MAD2L1, AK4, CRLF1, SAMM50,
SF3B5, PSMB3, PSRC1, SLC39A6, TFF1, MRGBP, PEX3, POLR2L, NEK4, APOE, TM4SF5, EIF3B, FKTN, DNAJC24, MRPS35, PSMB1, TRIM28, POP5, SPTSSA, S100P, CST3, PSMB4, AMBP, KLHDC2, F5,
SLC25A11, NELFB, CPED1, ZFYVE16, EMID1, PARN, LARS2, SERBP1, IDE, AUH, HSD17B12, RPL36, PRDX1, GTF3C1, IMPA2, PHF10, IL32, SUPT16H, RPN2, RHOT1, PEF1, POLDIP2, BPNT1, ITGAE, CHST2,
ANP32E, RPS6KA1, ATIC, PRKAR1A, MEMO1, GNAI2, CLUH, BUD23, CCL21, IL17RB, EFHD2, PTBP1, HNRNPU, POMGNT1, NPY, SELL, PFN1, PLA2G2A, CTSH, TRMT11, ATP5F1E, MAGEA2B, REV3L, GAMT, SERPINF1,
CCL13, SNRPC, USP1, PRUNE1, ERBB2, PRPS2, HLF, TRMT5, FKBP10, CTBP1, ACSF2, BOLA2B, RBFA, MRPL46, AKAP11, IGFLR1, POLR3K, SNX5, ATP1A4, DNM1L, MYLK, KIF18B, ATP6AP2, MTTP, IDH1,
SEPTIN8, MBIP, RNF114, COCH, CAPZB, MAEA, MAN2B1, PSMA3, HPRT1, SYNGAP1, KHDC4, HOMER1, ATP5PD, SEC61G, GCFC2, XPO6, PNN, RTCB, CD151, LANCL1, INTS8, MTERF3, CAPN7, ATP5MC1, CCND1,
SLC35F2, ZCCHC24, ALDOC, TOP1, SEPTIN6, NT5DC2, RPL23A, LOC107986346, RPL32, ABCC2, UTP20, ERO1A, LOC128031832, RPS29, DCXR, RPLP1, AGA, GAK, TSNAX, ACY1, FLOT2, DES, ICMT, THYN1, POLR2F,
SMARCA4, COX17, RBKS, UQCC1, BANF1, TMED5, RBP4, ARHGAP12, UQCRQ, PTGDS, RPL41, RYK, CHSY1, ZMYM4, TMED10, ERLIN2, NECTIN4, RALGDS, DDX1, NRDC, RBM47, SPTLC1, SEC23IP, SEMA4D, MTIF2,
GEMIN2, NDUFB3, TMED1, CDC45, APOM, EIF4E, TYR, TAF15, SDHC, AGR2, NBAS, MED28, DENR, PMS1, MED24, PGC, ERI2, DYNLL1, RER1, TTC31, CFI, RPS3A, TYRP1, ZWINT, ECI2,
KIAA0586, CMC2, UROS, METTL9, PTCD3, RPL37, DEK, NOC3L, AMDHD2, TMEM248, KIF4A, TARBP1, ZNF76, CYFIP2, MKRN2, NDUFV1, AGPAT5, SCML2, SRSF3, GSTM5, CRYL1, GOLGA8N, PIGF, PIGG, GATB,
VOPP1, PRDX4, COMMD1, RPS18, SPHK1, NADK, PM20D1, LYPLA2, SDAD1, AGL, TPCN1, TRIM44, ARGLU1, RPL11, LACTB2, GSTM2, TBC1D10C, ASF1A, DHFR, CPNE1, PDCD2, HEATR1, PRKDC, ATP6V0E2, CENPS-CORT,
PIGN, ELAPOR1, OAZ1, AP1AR, VWA1, ZNF593, RPL39, PPP1R8, CTTN, MFSD1, GUF1, NXT2, RASSF4, HLA-DRB4, ACTR10, PHYH, ZMPSTE24, DDX5, FNBP1L, SMCO4, NIT2, RUVBL2, NDUFB1, HMGCL, SRRD,
CNPY2, NASP, RETSAT, CADPS2, NELFA, SLC67A1, AURKA, NQO1, PLGRKT, STK11, HSPBP1, RAB7A, MTX1, TUBA1B, RPS25, DZIP1, EEF1A1, MYO5C, HADHB, OCEL1, TSPAN8, CBFB, LRBA, RAB20, ITIH5,
CBR4, MAGEA1, MRPS17, DNAJC10, AGPAT1, FAM174C, RAD23B, COL15A1, KYAT1, DNAJC5, RPS23, ACTMAP, LRIG1, NDUFA8, CHI3L2, RAB5IF, PDF, USF2, CHMP6, ATG9A, SF3A1, DMAC2L, PSMG2, PHGDH, SLC25A4,
TTF2, CAPZA2, PRPSAP1, SNX4, EHBP1, SERPINI1, PRKAG1, UBL5, GYS1
